Organism: Rattus norvegicus
Source: Enrichr library DrugMatrix
Set type: genes differentially expressed in rat or human cells and tissues after a compound
Resource: https://ntp.niehs.nih.gov/drugmatrix/

Up-regulated or higher (312):
Hadh Cbfb Tsku Tcp1 Zfp189 Slc22a1 UGT1A6 Retreg1 Ppp1r3c Rps8 Pabir1 Mrnip Larp4b Cyp3a23-3a1 Cyb5a Ilk Eif4a1 As3mt Npm1 Prdx1 Txndc12 Mgat3 Pfkfb1 Sult1c2a Dusp2
Usp3 Dcn Tmt1a Cd63 Smpdl3a Fem1b Isca2 Mgst1 Ugt2b15 Slco2b1 Ndfip1 Sdc2 Slc40a1 C5h1orf50 Lamp1 Tat Urah Rab11a Gclm Aif1 Fcna Pld2 Sertad1 Mtarc2 Dapk1
B3gnt7 Ciao2a Ube2g2 Ece1 Egfr Pbld1 Baat Cul3 Kctd6 Serpina10 Apoa1 Fabp7 Rida Trnt1 Abcb11 Il6r Ehhadh Churc1 Gabrr3 Ftcd Katnbl1 Cdo1 Acaa1b Mrpl17 Tmem50a
Ccng1 Cox19 Cox7a2l Hspb8 Dpys RGD1565889 Cfi Ppa1 Arg1 Sub1 Ndufb7 Cstb Icam1 Pgcka1 Ccl6 Rbm25l1 Gsta2 C1h11orf58 Acox1 Cyp7a1 Polr2i Slc37a4 Pigr Kcna2 Rnf10
Sult1b1 Nupr1 Ahcy Eef1b2 Cyp2e1 Ctsh Enpp2 Mat1a Gch1 Tram1 Itpa Ran Pah Tnf Polg2 Tmem256 Fbxw5 Puf60 Decr1 Vtn Ghdc Degs1 Cnn3 Naxe Asgr1
Tm9sf2 Dpyd Dgat2 Hspa8 Mbl1 Hspe1 Vps29 Lgals8 Cd302 Rps20 Psmb3 Slc25a25 Txn1 Vps33b Nit1 Capn15 Pccb Tmem176a Herpud1 Spp2 Ypel3 Per1 Sar1b Fh Gpbp1
Cmbl Ammecr1l Pxmp4 Rai14 Ndufb8 C18h18orf32 Rab5if Xylb Rpl23 Bckdhb Tob2 Clk4 Grhpr Psmd6 Dsp Fth1 Hmga2 Cldn3 Gck Nrbp2 Rps11 C9 Pck1 Timm23 Rnase4
Rab29 Optn Mtss1 Emc3 C8b Ltap1 Rps6 Eif3h Adipor2 Lmbrd1 Gstt3 Prkd3 Srsf5 Smad5 Etf1 Itm2c Orm1 Uox Sephs2 Gnpnat1 Xirp1 Nudt4 Mfsd2a Pxmp2 Stbd1
Acta2 Hao2 Hp Naxd Apoe Pigu Ppp1ca Ppp3cb Adra2b Rpl18 Amacr Cfap20 Map2k5 Slc38a2 Wfdc2 Adh4 Anapc11 Plekhf1 Hsd17b2 Lcat Apoc1 Nsa2 Hdip1 Plau Usp2
Sds Ivns1abp Rbm8a Rps5 RT1-Da RGD1561181 Faap24 Yrdc Akap4 Rpsa Akr1c14 Ipo7 Hsd17b10 Jagn1 Snrnp25 Ccdc86 Hexa Adtrp Rnf139 Pttg1ip Lcn2 Ctsl Adora3 Serping1 Klf9
Ubqln1 Mrps5 Azgp1 Eif2s1 Rps17 Hadhb G0s2 Alb Itih4 Cyp17a1 Npc2 Vps51 Klkb1 Slc38a4 Acadm Alas1 Washc3 Nit2 Fam98a Rpl32 Tmem150a Cisd1 Ugp2 Wbp1l Cyp2c22
Bola1 Serpini2 Ppcs Iars1 Pold4 Jtb Cd74 C3 Acadl Acaa2 Bzw1 Ephx2 Sparc Ang Zfp354a Tbca Myd88 Gnmt Nedd8 Hprt1 Hacl1 Psmb7 Erlin1 Upb1 Eif2s2
Hmgb1 F5 Ifrd1 Fbp1 Cpt1a Tusc3 Col18a1 Cdv3l1 Cpb2 Dhrs1 Cyp3a18 Pfdn2

Down-regulated or lower (288):
Aadac, Aadat, Abcc6, Acly, Acsl1, Acsl3, Acss2, Acy1, Adh1c, Adi1, Agxt2, Akr1a1, Akr1d1, Alad, Alcam, Aldh3a2, Amfr, Anapc5, Ankrd13c, Anpep, Aox1, Apcs, Apoa2, Apoa5, Arap1,
Arf4, Arf5, Arhgef19, Atp5f1d, Atp5mc1, Atp5mc2, Atp5po, Avpr1a, Banf1, Bkgd, Bmal1, Bsg, C4bpa, C4bpb, C5l1, Ca3, Canx, Carhsp1, Cavin3, Cbs, Cd1d1, Cdc50a, Cdh1, Cisd3, Clpx,
Cmtr1, Comt, Copb2, Cope, Copz1, Cp, Cpq, Crem, Csad, Csrp1, Cth, Ctsc, Cxxc5, Cycs, Cyp1a2, Cyp2a2, Cyp2c11, Cyp2c6, Cyp2f4, Dab2ip, Ddc, Depp1, Dmgdh, Dram2, Dync1i2,
Dynlt3, Ebp, Ebpl, Echdc1, Enpp3, Etfb, Ethe1, Etnk1, Fabp1, Fads1, Fads2, Fah, Fasn, Fbxo9, Fdft1, Fetub, Fgb, G6pc1, Gamt, Gbe1, Gc, Gckr, Gjb1, Glod5, Glul,
Gnb1, Gstm1, Gsta3, Gucy1b2, H1f0, Haao, Hal, Hmgn1, Hnrnpm, Hpn, Hrg, Hsd17b6, HSD3B, Hspa5, Ibsp, Insig2, Irf2bpl, Itih3, Kank1, Kdelr1, Kdelr2, Khk, Pnp, Kynu, Lamp2, Ldha,
Ldhal1, Lhpp, Litaf, Lman1, LOC120101643, LOC302085, LOC685548, Lsr, Lypla2, Mal2, Manf, Marchf6, Mdh2, Me1, Micos10, Mif, Mpnd, Mpst, Mrfap1, Mrpl10, Mrps16, Mrps35, Msmo1, Msrb1, Mst1,
Mtarc1, Mtch2, Mvd, Mvk, Napa, Ncln, Ndufa3, Ndufa5, Ndufb10, Ndufb11, Ndufs7, Nfe2l2, Nipsnap3a, Nlgn2, Nme2, Nos2, Notch2, Nr1h4, Nrep, Nsdhl, Osgin1, P4hb, Pacc1, Papolb, Parp16,
Pdia3, Pdia4, Pecr, Pemt, Pex5, Pgap6, Pgk1, Pgrmc2, Phb2, Phlda3, Pitpnb, Pkig, Pklr, Plg, Plin3, Pmvk, Pnrc1, Pon1, Popdc2, Ppdpf, Ppie, Prdx4, Prelid1, Prkci, Prlr,
Proc, Prodh2, Prph, Psma1, Psma5, Psmb10, Psmc2, Psme2, Psmg1, Pts, Pyroxd2, Rab38, Rack1, Rarres2, Rbis, Rbp1, Rcbtb2, Rdh11, Rdh7, RGD1564906, RGD1565157, Rmnd5a, Rnf128, Rpl10, Rpl12,
Rpl29, Rpl39, Rpl6, Rps15, Rps3a, Rsl1d1, Rtl8a, Samm50, Sc5d, Scp2, Sdf2l1, Sdhb, Selenof, Selenop, Serp1, Serpina11, Serpina3c, Serpina3m, Serpina3n, Serpind1, Sert1, Shfl, Shmt2, Sigmar1, Slc19a2,
Slc22a18, Slc38a3, Slc6a13, Snw1, Sod2, Srd5a1, Ssr2, Stac3, Sult1a1, Sult1e1, Sult2a1, Swi5, Taldo1, Tars1, Tent2, Tmed7, Tmed9, Tmem134, Tmem205, Tmem97, Tmpo, Tnfrsf9, Trappc1, Tsc22d1, Tsen34,
Tst, Ttn, Tubb4b, Ube2l6, Ubl3, Ugdh, Uso1, Vdac2, Vegfa, Vkorc1, Xpo7, Zfp36l1

Gene list: Allyl Alcohol-25 mg/kg in Saline-Rat-Liver-3d
